Organism: Homo sapiens
Source: Harmonizome dataset Tahoe Therapeutics Tahoe 100M Perturbation Atlas
Set type: drug perturbation
Association: gene-drug perturbation associations by differential expression of gene following drug perturbation
Measurement: gene expression by RNA-seq

Increased expression (100):
- MYH9 (myosin heavy chain 9)
- COL6A3 (collagen type VI alpha 3 chain)
- VCAN (versican)
- IGFN1 (immunoglobulin like and fibronectin type III domain containing 1)
- EEF2 (eukaryotic translation elongation factor 2)
- DCBLD2 (discoidin, CUB and LCCL domain containing 2)
- TRIO (trio Rho guanine nucleotide exchange factor)
- HDAC9 (histone deacetylase 9)
- FN1 (fibronectin 1)
- KCNMA1 (potassium calcium-activated channel subfamily M alpha 1)
- SOD2 (superoxide dismutase 2)
- DST (dystonin)
- HUWE1 (HECT, UBA and WWE domain containing E3 ubiquitin protein ligase 1)
- VEGFA (vascular endothelial growth factor A)
- HSP90AB1 (heat shock protein 90 alpha family class B member 1)
- ANXA2 (annexin A2)
- SFTPA2 (surfactant protein A2)
- APP (amyloid beta precursor protein)
- MACF1 (microtubule actin crosslinking factor 1)
- FLNA (filamin A)
- ZBTB38 (zinc finger and BTB domain containing 38)
- PABPC1 (poly(A) binding protein cytoplasmic 1)
- CEP250 (centrosomal protein 250)
- NONO (non-POU domain containing octamer binding)
- AKAP12 (A-kinase anchoring protein 12)
- CANX (calnexin)
- SPTBN1 (spectrin beta, non-erythrocytic 1)
- SMYD3 (SET and MYND domain containing 3)
- GPC6 (glypican 6)
- ITGA2 (integrin subunit alpha 2)
- EEF1A1 (eukaryotic translation elongation factor 1 alpha 1)
- IMMP2L (inner mitochondrial membrane peptidase subunit 2)
- FRMD5 (FERM domain containing 5)
- HIVEP2 (HIVEP zinc finger 2)
- ADAMTS14 (ADAM metallopeptidase with thrombospondin type 1 motif 14)
- ANKRD1 (ankyrin repeat domain 1)
- MLPH (melanophilin)
- SMAD3 (SMAD family member 3)
- PPARD (peroxisome proliferator activated receptor delta)
- RNF213 (ring finger protein 213)
- PLOD2 (procollagen-lysine,2-oxoglutarate 5-dioxygenase 2)
- NAMPT (nicotinamide phosphoribosyltransferase)
- FOXP1 (forkhead box P1)
- NRP1 (neuropilin 1)
- FNIP1 (folliculin interacting protein 1)
- ASPH (aspartate beta-hydroxylase)
- USP9X (ubiquitin specific peptidase 9 X-linked)
- GLIS3 (GLIS family zinc finger 3)
- LPP (LIM domain containing preferred translocation partner in lipoma)
- IGF2R (insulin like growth factor 2 receptor)
- TGFBI (transforming growth factor beta induced)
- DYNC1H1 (dynein cytoplasmic 1 heavy chain 1)
- EHBP1 (EH domain binding protein 1)
- ARRDC3 (arrestin domain containing 3)
- HIF1A (hypoxia inducible factor 1 subunit alpha)
- BICC1 (BicC family RNA binding protein 1)
- MSN (moesin)
- ATXN1 (ataxin 1)
- ABL2 (ABL proto-oncogene 2, non-receptor tyrosine kinase)
- TNIP1 (TNFAIP3 interacting protein 1)
- PARP14 (poly(ADP-ribose) polymerase family member 14)
- TRAM2 (translocation associated membrane protein 2)
- CTSB (cathepsin B)
- ETS1 (ETS proto-oncogene 1, transcription factor)
- HSPA8 (heat shock protein family A (Hsp70) member 8)
- FLNB (filamin B)
- SEMA3C (semaphorin 3C)
- EIF3A (eukaryotic translation initiation factor 3 subunit A)
- COL5A1 (collagen type V alpha 1 chain)
- LOC112694756 (uncharaterized LOC112694756)
- LAMC1 (laminin subunit gamma 1)
- CD44 (CD44 molecule (IN blood group))
- NEDD4L (NEDD4 like E3 ubiquitin protein ligase)
- PHLDB2 (pleckstrin homology like domain family B member 2)
- ITGB1 (integrin subunit beta 1)
- STC2 (stanniocalcin 2)
- NPM1 (nucleophosmin 1)
- PLEC (plectin)
- TPM3 (tropomyosin 3)
- PRELID2 (PRELI domain containing 2)
- ITPR3 (inositol 1,4,5-trisphosphate receptor type 3)
- HNRNPA1 (heterogeneous nuclear ribonucleoprotein A1)
- AFF4 (ALF transcription elongation factor 4)
- BCAR3 (BCAR3 adaptor protein, NSP family member)
- RUNX1 (RUNX family transcription factor 1)
- TRIP12 (thyroid hormone receptor interactor 12)
- EXT1 (exostosin glycosyltransferase 1)
- ACTN1 (actinin alpha 1)
- AHNAK (AHNAK nucleoprotein)
- TUBB (tubulin beta class I)
- HNRNPU (heterogeneous nuclear ribonucleoprotein U)
- MX1 (MX dynamin like GTPase 1)
- HSPA9 (heat shock protein family A (Hsp70) member 9)
- NR3C1 (nuclear receptor subfamily 3 group C member 1)
- ANXA1 (annexin A1)
- GALNT2 (polypeptide N-acetylgalactosaminyltransferase 2)
- OSBPL8 (oxysterol binding protein like 8)
- APLP2 (amyloid beta precursor like protein 2)
- LAMP2 (lysosome associated membrane protein 2)
- CUL4B (cullin 4B)

Decreased expression (100):
VIM, FTL, TMSB10, GAPDH, MT2A, TPT1, PTMA, FTH1, HLA-B, UGCG, RPS6, RPL35A, SPARC, ADM, HLA-A, RPLP2, RPLP1, IER3, ZMYND8, CTSD, BTG1, RPS24, HMGA1, KLHL24, RPS8,
HILPDA, RPL9, RPL31, ENO2, SERPINE1, RPS19, RPS25, RPS29, RBPJ, C3, RPL36A, TAX1BP1, PNRC1, IFITM3, WSB1, GNAS, RPS16, TPM1, GDF15, DSTN, PRR16, GOLGA4, DEK, RPL27A, RPS13,
ACTG1, IFITM1, COL1A1, ERO1A, RB1CC1, RPL37A, RPL28, SDK1, RPL34, S100A9, MARCKS, UBC, RPL7A, EIF1, KDM5B, TPM4, SRGN, KMT2E, KDM2A, COL1A2, LGALS1, HLA-E, LOX, CITED2, ZCCHC7,
ASTN2, ARL4C, RPS23, ARFGAP3, FBXL20, LCORL, COX4I1, SRSF3, RPS14, EDIL3, IL6, EGFR, TAPBP, PNISR, SCD, PARD3, RPL21, RPL39, DENND5B, TIMP2, POTEF, ZNF292, SMC4, S100A6, CD99

Gene list: TAK-733_SNU-423
TAK-733 perturbation in SNU-423 cell line (Tahoe Therapeutics)
